Organism: Homo sapiens
Source: Harmonizome dataset NIBR DRUG-seq U2OS MoA Box Gene Expression Profiles
Set type: drug perturbation
Association: gene-drug perturbation associations by differential expression of gene following drug perturbation
Measurement: gene expression by RNA-seq

Increased expression (1):
MRPL37

Decreased expression (1):
MAPK14

Set: CB-88-LG34_0.01uM
Dose=0.01uM, Bix-01294, EHMT1/2;DNA Methyltransferase (DNMT) Inhibitors;Histone-lysine N-methyltransferase, H3 lysine-9 specific 3 (EHMT2.  G9a) Inhibitors targeting EHMT2, EHMT1 (Novartis, 25150857)
Link: https://pubchem.ncbi.nlm.nih.gov/compound/25150857
